Organism: Homo sapiens
Source: Harmonizome dataset LINCS L1000 CMAP CRISPR Knockout Consensus Signatures
Set type: gene perturbation
Association: gene-gene associations by differential expression of gene A following perturbation of gene B
Measurement: gene expression by L1000 assay

Increased expression (250):
CA2, MYBPC1, CPE, TNNC1, BMP2, ASPN, MAN2A1, GATA3, RRS1, GNAS, CX3CR1, CDC25B, STAT3, THBS2, MYL2, CD93, TNNT1, ACTA1, DDX21, SLN, MT1E, ATP9A, IFRD2, TGFB3, EEF1A2,
TNNC2, PCCB, BTG2, HACD1, HOMER1, PLCB1, DOK5, MYH10, MFAP5, MT1X, MT1G, MB, TPM2, LMO2, FZD5, TPM3, HSPD1, GRIA2, HBB, EGFL6, MT2A, PTK2, CRYAB, SCRG1, MYOF,
CDC20, ERBB4, MT1F, RSL1D1, ACTG2, MT1H, CAMK2N1, CSRP3, SNAP25, HSPA1A, CBS, PRKCH, MT1HL1, MYL1, OGN, ZMAT3, TARBP1, ARHGEF3, MAP3K7CL, COL14A1, MYOZ2, UCP2, NPEPL1, TPM4, ID3,
SLC6A8, MSX1, CADM1, RRP12, TNNI1, DEFB1, MYOM1, CCNE1, KLHL41, STK39, DHTKD1, TPBG, EIF5B, RBMS1, HHEX, EMX2, PFKP, SAMD4A, TTN, LOX, RND3, CKM, TENT5A, ISG20, PFN2,
SPPL2B, SET, HSPA6, SERPINA3, IL32, MYH2, PSMD5, GYG1, LYPD1, CTTN, NR4A2, LUM, ANOS1, ACD, MEN1, CCK, ZHX2, C3, POSTN, CASP10, ADAMTS5, SEMA3C, PRNP, MYOT, NCAM1,
ITIH5, NIBAN1, ASCL1, TIMM22, HSPB3, ACTN2, LRRN3, ZBED2, THBS4, PDE4B, RGS10, GPC3, CDKN1A, OXTR, STOM, MYL11, TOX, GPRC5B, PRPF4, NOLC1, FBL, ORM1, LRRC17, KRT18, GAB2,
BEX4, ST6GAL1, DST, USP13, CDC123, LMO3, LRRFIP1, TEAD4, BID, ADISSP, GDI2, CDV3, PEG3, PTHLH, AKR1C3, ASAP1, MIR22HG, POLDIP2, GOLM1, PLTP, MECOM, ASNS, CIAO2B, RIOX2, PFKFB3,
HSP90AB1, YES1, TFRC, HSPA8, SGCG, EIF2S2, C1QL1, PHB2, LDB3, FHL1, RPP38, SERPINB8, RRAS2, ITM2C, CD55, EVI2A, ATIC, BCAT1, MEF2C, ASS1, TIGAR, MXI1, MCL1, AKAP8, CALCRL,
ARG2, ZFP36L2, PPP1R16B, TRPS1, CLNS1A, GNAQ, PTPN1, GFAP, HTR2B, ZIC1, ATAD2, MYH7, VCAN, AKAP12, ZNF91, CORO1A, SORL1, REEP5, GRHPR, COQ8A, POLR3E, NEDD9, AURKB, GOT2, FEZ1,
AMPH, TESK1, TRAM1, PPBP, HACD3, WIF1, DHRS9, TSPAN1, ANXA1, RNASET2, CTNND2, ODC1, SNX5, RUNX1, SOX17, GPNMB, DKK1, GRAMD2B, PLIN3, GOT1, NPR1, NOP16, NARS2, ZC3HAV1, ATP2A1

Decreased expression (249):
MAP7, MMP1, IGFBP4, DEGS1, TPSAB1, SERPINE2, NID2, ADD3, RNASE1, PAN2, ACSL5, AGR2, OLFM4, GSTA4, TSPYL5, PLAT, OPN3, FABP5, EFNB2, GREM1, TUBA1A, CCDC92, APOD, PLIN2, DPYSL2,
EREG, IL7, RRAGA, MCOLN1, CYP39A1, SRC, NPTX2, CRISP3, TSPAN4, DSP, GATM, IFI6, SRD5A1, HOXC6, BASP1, PRSS3, VAV3, IKBKE, EPHX1, PLPP3, AMACR, CXCL3, RARRES1, SLCO1B3, EXPH5,
TXNIP, CDKN2C, HS2ST1, GALC, BTG1, CST1, CPA3, TUBB6, TMEM260, FSTL1, SLC26A2, HSD11B1, PLA2G7, NPR3, ZBTB20, VCAM1, TSPO, PFKL, FGFR3, ATP8B1, KRT15, S100A9, PLXNC1, ITGA8, MARCKSL1,
CD320, ALDH2, TCN1, PTPRN2, RPS4Y1, SLC16A4, ISL1, TIMP3, SPRY2, LYN, NKX3-1, MFHAS1, PLAAT3, ACE2, COL6A3, EPHX2, CLGN, PID1, HPGD, SFN, NVL, REG1A, EMP3, PLCB3, TSC22D1,
SLC27A2, MYLIP, SPINK2, RNF43, CCP110, DNAJB14, PTCH1, ALDH3A1, SLC37A4, BICC1, SDC3, GGH, WDTC1, ALDH3A2, CD81, LTF, FOXF1, EFHD2, TECR, COCH, DDX60, MYB, INSIG1, REG3A, HLA-DQA1,
GLOD4, TOX3, CXCL6, MORF4L1, HAUS2, CXCL12, LCN2, CYP51A1, RGS1, PNKP, TMC5, KCNK5, CST7, PTPRD, AKR7A2, CD84, SH3BGRL, MAP3K5, ENPP4, MARCKS, KRAS, FADS1, GABRP, NPTN, CAMKK2,
ATP10D, ZNF160, SLC3A1, PERP, HPCAL1, HLA-DQB2, NUCKS1, SPG11, KRT5, FGFR1, MSRA, PRG2, NOTCH2NLA, H2AZ1, ANXA6, PTP4A2, CXCL10, ADGRF5, ZDHHC6, LORICRIN, GJA1, CPVL, CTSK, SLC44A4, CD52,
EML3, G6PD, TRIB2, GUCY1A1, BPHL, ENC1, KANK2, AEBP1, ETFDH, RTN3, STUB1, LGR4, GRAMD4, NPIPB3, GGT1, BMI1, CEACAM6, COL4A3, ZBTB18, IFT27, GSAP, RBPMS, IFT122, RPS6KC1, NUDT11,
LPXN, MAGED1, LXN, CST6, TNFAIP2, GOLPH3L, RPIA, FN1, NOX1, CCL8, ABCD3, CLDN4, PROM1, QPCT, LAMC1, FPGT, CALML3, SUCO, DIAPH2, ARSL, AKT3, AKR7A3, TCEAL9, PIR, IKZF1,
BSCL2, CHRM3, EPHX3, LGR5, PDZK1IP1, MLPH, CXCL1, HGSNAT, GJB1, NUPR1, TMBIM4, S100A8, TMEM176A, AGO3, IFT74, NSG1, EIF1AY, COL1A1, UBE2L6, IPO9, KRT10, CD69, ZNF264, IFITM2

Gene set: KDM3B
lysine (K)-specific demethylase 3B.  (NCBI Entrez Gene Database, 51780)
Link: https://ncbi.nlm.nih.gov/gene/51780
